Phenylephrine (hydrochloride)_NCI-H2030
Homo sapiens, Harmonizome dataset Tahoe Therapeutics Tahoe 100M Perturbation Atlas

Phenylephrine (hydrochloride) perturbation in NCI-H2030 cell line (Tahoe Therapeutics)

Set type: drug perturbation
Association: gene-drug perturbation associations by differential expression of gene following drug perturbation
Measurement: gene expression by RNA-seq

Increased expression (100):
- PABPC1 (poly(A) binding protein cytoplasmic 1)
- AKAP12 (A-kinase anchoring protein 12)
- HSP90AB1 (heat shock protein 90 alpha family class B member 1)
- TM4SF1 (transmembrane 4 L six family member 1)
- NPM1 (nucleophosmin 1)
- FGB (fibrinogen beta chain)
- PTK2 (protein tyrosine kinase 2)
- ERRFI1 (ERBB receptor feedback inhibitor 1)
- CXCL8 (C-X-C motif chemokine ligand 8)
- DENND4A (DENN domain containing 4A)
- CALM2 (calmodulin 2)
- HNRNPU (heterogeneous nuclear ribonucleoprotein U)
- NAMPT (nicotinamide phosphoribosyltransferase)
- CCT5 (chaperonin containing TCP1 subunit 5)
- RPL4 (ribosomal protein L4)
- FAM168A (family with sequence similarity 168 member A)
- HSPD1 (heat shock protein family D (Hsp60) member 1)
- WDR43 (WD repeat domain 43)
- TOP2A (DNA topoisomerase II alpha)
- XRCC5 (X-ray repair cross complementing 5)
- KTN1 (kinectin 1)
- TPM3 (tropomyosin 3)
- TXNRD1 (thioredoxin reductase 1)
- SLC38A1 (solute carrier family 38 member 1)
- IGF2BP3 (insulin like growth factor 2 mRNA binding protein 3)
- MKLN1 (muskelin 1)
- CANX (calnexin)
- UBR5 (ubiquitin protein ligase E3 component n-recognin 5)
- CRIM1 (cysteine rich transmembrane BMP regulator 1)
- CCT4 (chaperonin containing TCP1 subunit 4)
- LRPPRC (leucine rich pentatricopeptide repeat containing)
- PPP3CA (protein phosphatase 3 catalytic subunit alpha)
- PDIA3 (protein disulfide isomerase family A member 3)
- TFPI2 (tissue factor pathway inhibitor 2)
- BCLAF1 (BCL2 associated transcription factor 1)
- YWHAZ (tyrosine 3-monooxygenase/tryptophan 5-monooxygenase activation protein zeta)
- USP34 (ubiquitin specific peptidase 34)
- XRCC6 (X-ray repair cross complementing 6)
- BIRC6 (baculoviral IAP repeat containing 6)
- PPP1R15A (protein phosphatase 1 regulatory subunit 15A)
- GARS1 (glycyl-tRNA synthetase 1)
- MLLT10 (MLLT10 histone lysine methyltransferase DOT1L cofactor)
- YWHAE (tyrosine 3-monooxygenase/tryptophan 5-monooxygenase activation protein epsilon)
- FGA (fibrinogen alpha chain)
- PCNX1 (pecanex 1)
- SPTBN1 (spectrin beta, non-erythrocytic 1)
- CLU (clusterin)
- YME1L1 (YME1 like 1 ATPase)
- PTBP2 (polypyrimidine tract binding protein 2)
- FGG (fibrinogen gamma chain)
- CRY1 (cryptochrome circadian regulator 1)
- SRRM2 (serine/arginine repetitive matrix 2)
- RASSF8 (Ras association domain family member 8)
- ENO1 (enolase 1)
- TLK1 (tousled like kinase 1)
- DNAJC5 (DnaJ heat shock protein family (Hsp40) member C5)
- PPP2R2A (protein phosphatase 2 regulatory subunit Balpha)
- BZW1 (basic leucine zipper and W2 domains 1)
- RBM39 (RNA binding motif protein 39)
- SNX9 (sorting nexin 9)
- ADAM17 (ADAM metallopeptidase domain 17)
- FXR1 (FMR1 autosomal homolog 1)
- CSDE1 (cold shock domain containing E1)
- EIF3H (eukaryotic translation initiation factor 3 subunit H)
- KDM3A (lysine demethylase 3A)
- RPS4Y1 (ribosomal protein S4 Y-linked 1)
- NUP58 (nucleoporin 58)
- LANCL1 (LanC like glutathione S-transferase 1)
- ANKRD28 (ankyrin repeat domain 28)
- KHDC4 (KH domain containing 4, pre-mRNA splicing factor)
- SDC4 (syndecan 4)
- HSPA8 (heat shock protein family A (Hsp70) member 8)
- TFPI (tissue factor pathway inhibitor)
- DGKD (diacylglycerol kinase delta)
- BIRC2 (baculoviral IAP repeat containing 2)
- ACTR3 (actin related protein 3)
- HNRNPA2B1 (heterogeneous nuclear ribonucleoprotein A2/B1)
- IBTK (inhibitor of Bruton tyrosine kinase)
- DDX5 (DEAD-box helicase 5)
- SMG1 (SMG1 nonsense mediated mRNA decay associated PI3K related kinase)
- HSPA9 (heat shock protein family A (Hsp70) member 9)
- MAP1LC3B (microtubule associated protein 1 light chain 3 beta)
- CAMTA1 (calmodulin binding transcription activator 1)
- MATR3 (matrin 3)
- CCNL1 (cyclin L1)
- CHD1 (chromodomain helicase DNA binding protein 1)
- CEP95 (centrosomal protein 95)
- MT1X (metallothionein 1X)
- HYOU1 (hypoxia up-regulated 1)
- ANP32E (acidic nuclear phosphoprotein 32 family member E)
- USP15 (ubiquitin specific peptidase 15)
- ACTR2 (actin related protein 2)
- APLP2 (amyloid beta precursor like protein 2)
- GOLT1B (golgi transport 1B)
- TTC3 (tetratricopeptide repeat domain 3)
- CDC73 (cell division cycle 73)
- WRN (WRN RecQ like helicase)
- NUCKS1 (nuclear casein kinase and cyclin dependent kinase substrate 1)
- RASAL2 (RAS protein activator like 2)
- DNMT1 (DNA methyltransferase 1)

Decreased expression (100):
ROBO2, TMSB10, GAPDH, FTL, RPL23, THSD4, PARD3, GRAMD1B, MT2A, RPLP1, PITPNC1, TBC1D8, DOCK4, HSPA5, RPL35A, CMIP, WWOX, IGF2, RPS12, S100A6, MAML3, ACTG1, GPRC5A, BICC1, ANKRD11,
PDE4D, PLOD2, TRIO, RPS8, DOCK5, RPL19, RPS19, IGFBP3, NFAT5, NEGR1, RPL36, VIM, EGR1, EHBP1, DST, SVIL, EGFR, FNDC3B, MCL1, RPS17, RPL26, SMOC1, RPL28, RPL31, PRKCE,
POLR2A, HMGA1, SHANK2, RPL37A, RPS6, COX4I1, MYOF, HLA-A, ZBTB20, ERO1A, UBASH3B, SAMD4A, SERF2, RPS16, CTNND1, RAD51B, ANKRD12, RPL9, NEBL, RPS21, RERE, ITGB5, ZC3HAV1, RIGI, ATP5F1E,
GLIS3, APP, RCC1, RPL34, ERBIN, CITED2, ALCAM, GULP1, LGALS1, RPLP0, ZNF804A, SPRED2, RPS23, RPLP2, ARHGAP26, UGCG, PTPRM, FLNB, VPS13B, RPS15, TRPS1, NCOA2, ZSWIM6, MEF2D, LRMDA
